# Fgfr1 activemutant mouse GSE17916 sample 1894

Organism: Mus musculus
Source: Enrichr library Gene Perturbations from GEO
Set type: genes differentially expressed after knockdown, knockout, mutation or overexpression of the named gene
Resource: http://www.ncbi.nlm.nih.gov/geo/

Up-regulated or higher (254):
Myot Calm4 Prxl2a Klk6 BC065085 Itpr3 Sgms2 Flrt3 Arc Slc2a1 Cystm1 Vmn1r231 Lrrfip2 Rnf5 Rtn4 Pbk Tslp Fam3d Fam3c Sox5 Atp12a Flvcr2 Unc5cl Mstn Gbp3
Nt5dc2 ENSMUSG00000057032 Mocos 6430548M08Rik Slc6a20a Pln Ifi44 Zbp1 Stc2 Vegfa Acox2 Flywch1 Mmp2 Hspb8 Gad1 Atp1b4 Cidea Lepr Stfa2 Basp1 Ankrd2 Chil3 Panx3 Cldn18 Adm
Aunip Smarce1 Nxph1 Tcaf1 Lyve1 Phactr1 Six4 Nkd1 Pon2 Lcp1 Arg1 Slc25a20 Spink5 Lgals7 Aqp5 Klhdc9 Cd81 Nicn1 Socs2 Ncald Mtnr1a Suclg2 Stard5 Notch4 Htra2
Syngr1 Rab4b Myh4 Bpgm Pip5k1b Igsf5 Tpd52l1 Ddo Fbxo21 Isg20 Reep1 Pex7 Ulk1 Lmo2 Tubb6 Ddx3y Usp18 Cyp20a1 S100a9 Hbegf Rnf128 Rtp4 Hs3st3b1 Micall2 Etnk1
Aqp8 Bnip3 Pla2g12a Nipal1 Apol8 Tdrkh Bst2 Irf7 Htr3a Psat1 2310057J18Rik Fgfr1 Krtdap Slfn2 Egln3 Phgdh Bex1 Anp32e Mx2 Tm4sf20 F13b Or1aa2 Krt76 Igf2r Afap1l1
Kndc1 Spdef Serpinb3b Ca6 Mgarp Cyp2a4 Trf Slc1a2 Cldn10 Slc16a6 Eif4ebp1 Fblim1 Ly6g6d Fkbp5 Lap3 Pax3 Rims3 Usp14 Il12a Clmp Phex Ica1l Chac1 Klhdc2 Errfi1
Tuba8 Bkgd Rab27b Gne Abcg2 Spink4 Slc27a5 Gmps Riok3 Gk Rhou Defb6 Pfas Hsd17b12 Sdr16c6 Bloc1s2 ABPB Klk7 Tnfrsf12a Abhd2 Kcnn4 Csn3 Tspan1 Ackr5 S100a8
Krt27 Cyp2c39 Arpp21 Pdk4 Or8c16 Apoc1 Tox3 Atp2c2 Tecrl Isx Klk10 Etv1 Gdap1 Chn1 Dpt Acsl4 Ier3 Igf2bp2 Pglyrp1 Chmp4b Gabpa Homer2 Lrtm1 Prr15 Cpe
Glrx Ncmap Slc30a10 Aig1 Eif2s3y Padi4 Npnt Pygl Il20rb Ca9 Noazfp Aplp1 Spag1 Slc7a3 Grik1 Chrna10 Oas1f Erp27 Arg2 Zmynd10 Hs3st1 Isg15 Shisa4 C8a Thrsp
Nceh1 Clcn5 Raly 2810405F17Rik Arl5a Lrrc19 App Ttr Ero1a Cxcl1 Cldn1 Igf2bp3 Ighv6-6 Tuba-rs1 Nucb2 Cps1 Psmd1 Pah Tmem54 DBC1 Crct1 Chn2 Nr4a1 Psmc3 Ifit1
Prom1 Khdrbs3 Prmt1 Mgst1

Down-regulated or lower (346):
1700066M21Rik, 4833438C02Rik, 5830432E09Rik, 9430037G07Rik, Abtb3, Adamts15, Adamts18, Adamts20, Aim2, Aire, Aldh1a1, Aldh1a3, Aldh1a7, Alg3, Alox12e, Ank, Anks1b, Antxr1, Anxa8, Aox3, Apcdd1, Apobec1, Apod, Apol7c, Aqp3,
Arhgdib, Armcx4, Art2b, Art4, Atp6v1g3, AW061290, B3gnt8, Banp, BC011487, BC034090, BC064033, Bcas1, Bdnf, Brf2, Btla, Btn1a1, Lpar1, C1ra, Cacna1g, Calml3, Camk2n1, Camk4, Camkk1, Cbr3, Ccdc80,
Ccl19, Ccn5, Ccr2, Cd74, Cdh15, Cel, Celsr1, Chdh, Clec2d, Clec3b, Cnn1, Cntn1, Col14a1, Col16a1, Col1a2, Col3a1, Col5a2, Col7a1, Col8a1, Col9a3, Cpne1, Cpne8, Cpxm1, Cpxm2, Crip1,
Cryba4, Crym, Csn1s1, Csn1s2a, Csn2, Ctnnd2, Cttnbp2, Cxcl13, Cxcl14, Cyp26a1, Cyp2f2, Cyp7b1, Dact1, Dapk2, Dcn, Ddx25, Dennd2a, Dkk3, Dkkl1, Dll1, Dnai4, Dnajb8, Drd4, Dynap, Ecrg4,
Edar, Edaradd, Edn1, Efcab3, Efhd1, Efnb1, Emb, Enpp1, Enpp2, Entrep3, Nbl1, Ero1b, Eva1a, Eva1c, Evpl, Evx2, Fads1, Fam171b, Fam181b, Fat1, Fbln1, Fbp1, Fcgbp, Fibin, Fkbp9,
Foxd3, Foxi1, Fsip2, Fstl1, Gabrp, Gadd45g, Galnt6, Gas6, Ggt5, Glcci1, Glycam1, Gm10413, Gm11346, Gm20559, Gm32819, Gpm6b, Gprasp2, Gprc5b, Gpx7, Gpx8, Grb14, Gsg1l, Gsn, Gsta4, H2bc18,
Hba-a1, Hectd2, Heph, Hexa, Hmga2, Hopx, Hoxaas2, Hp, Htra1, Id4, Il17rb, Inhba, Irx4, Islr, Itga11, Itgb8, Itm2b, Itprid1, Kansl1l, Kcnip3, Kcnmb4, Kif26b, Kitl, Klf4, Klhl22,
Krt14, Krt5, Ky, Lacc1, Ldaf1, Lgals3, Lgr5, LOC381508, LOC677429, Lpar3, Lrch4, Lrif1, Lrig3, Lrrc26, Lrrc4c, Ltf, Lum, Ly6d, Lypd6b, Magi2, Malat1, Mall, Mamdc2, Maob, Matn2,
Matn4, Meox1, Mest, Mfap2, Mgat3, Mgp, Mitf, Mmp14, Moxd1, Pfn2, Mrgprf, Mrps17, Muc4, Mylip, Ndp, Ndrg2, Neat1, Npffr2, Nr1h3, Nr1i3, Ntng1, Ogt, Olfml3, Or52n3, Or5j3,
Or5w18, Or6c5, Pak2, Paqr5, Pcdhb20, Pcolce2, Pdgfa, Pdgfra, Pdgfrl, Pdik1l, Pdlim4, Pgk2, Phldb2, Pick1, Piga, Pinx1, Plbd1, Plekha6, Plekhn1, Plp1, Plpp1, Plpp3, Plppr4, Pnpla3, Polb,
Pou2af1, Ppp1r17, Ppp1r1b, Ppp2r2b, Pten, Ptprs, Purg, Pmp22, Rai2, Rap2a, Rarb, Rasa3, Rasl12, Rbms3, Rcn3, Rflna, Rhbdd1, Rhox6, Rnase4, Robo1, Rspo1, Rsrp1, Runx2, S100a4, S100g,
Scin, Sema6d, Serpinb11, Serpinb9b, Serpinf1, Serpinh1, Sfrp2, Sh3pxd2a, Slc14a1, Slc16a11, Slc2a4, Slc43a2, Slc9a4, Slco2b1, Slco3a1, Slit2, Snai2, Snorc, Sobp, Sostdc1, Spats2l, Speer4f1, Spef1, Spmip3, Spns3,
Spon1, Stmp1, Sulf1, Syt6, Tcf4, Tet2, Tex36, Tfcp2l1, Tgfb1i1, Tgfb2, Thbd, Thsd1, Timp3, Tmem178, Tmem213, Tmprss11e, Tnnc2, Traf1, Trim3, Trim55, Trim63, Trim68, Trpv4, Trpv6, Tsc22d1,
Ttc14, Ugt1a6b, Ugt2b34, Unc79, Utp14b, Vamp5, Vcan, Vegfc, Vit, Vmn1r229, Vmn1r29, Wfdc2, Wif1, Wipf3, Wnt5b, Xlr4b, Zbtb20, Zcchc7, Zfp383, Zfp783, Zpld1

Study: GSE17916
